Organism: Homo sapiens
Source: Harmonizome dataset LINCS L1000 CMAP Signatures of Differentially Expressed Genes for Small Molecules
Set type: small molecule perturbation
Association: gene-small molecule associations by differential expression of gene following small molecule perturbation
Measurement: gene expression by L1000 assay

Increased expression (27):
ACAT2, ARMCX1, BNIP3L, CCNG2, CDH11, CLEC11A, CST1, CTDSP2, CYP51A1, DHCR24, ERBB3, FADS1, FADS2, FDPS, FST, H1-0, HMGCR, HMGCS1, LDLR, MSMO1, PXDN, RAPGEF5, SC5D, SCD, SCGB2A2,
TIMP3, TMSB15A

Decreased expression (13):
CDC25A, GPRC5A, DUSP2, LYPLA1, HSPH1, RGS1, NETO2, TCIM, IGHM, 1060P11.3, AK1, FOXF1, S100A2

Gene list: BRD-K52911425_-666_HEPG2_6.0_h_10.0_um
